Gene list: ADAMTS13
Species: Homo sapiens
Database: Harmonizome dataset CM4AI KOLF21J CRISPRi Gene Perturbation Atlas
Description: ADAM metallopeptidase with thrombospondin type 1 motif, 13. This gene encodes a member of a family of proteins containing several distinct regions, including a metalloproteinase domain, a disintegrin-like domain, and a thrombospondin type 1 (TS) motif. The enzyme encoded by this gene specifically cleaves von Willebrand Factor (vWF). Defects in this gene are associated with thrombotic thrombocytopenic purpura. Alternative splicing results in multiple transcript variants. [provided by RefSeq, Jul 2013] (NCBI Entrez Gene Database, 11093)
Set type: gene perturbation
Association: gene-gene perturbation associations by differential expression of gene A following perturbation of gene B
Measurement: gene expression by RNA-seq

Increased expression (210):
OR2A5, PLN, ITGB2, MLC1, KCNRG, TPBGL, S100A1, MAB21L2, PTPRC, PRR18, TPTE, DNASE2B, CTAGE9, SPAM1, BSND, CRX, ADCY4, PCDHB4, GOLGA8H, LOC114841035, ITGAL, SGCG, TG, HORMAD2, HORMAD1,
SIX6, CD3D, LURAP1L, HES3, GPD1, NAPSA, UCN2, TNFRSF13B, OR1D2, CCNB3, RLN1, CEP295NL, S100A5, RFPL2, SLC37A2, EN1, HLA-DPA1, ADH1B, SLC10A6, NFAM1, STAP1, TYRP1, MBD3L3, IL5RA, MS4A4A,
FABP9, USH1G, PKD2L1, OR2T8, OR9H1, HTRA4, SCEL, GPX5, ZNF728, CCDC9B, CFAP65, CALHM5, CPHXL, CLEC20A, LY6L, MINDY4B, GREP1, FAM246C, OR6F1, DOK7, FPR1, FPR2, ATP13A5, CD300LD, MS4A13,
TRIM60, CHRD, ZSWIM2, PIWIL1, CCR3, BARX2, GTSF1, BLNK, OPN5, DLK1, GATA4, WASL-DT, CALB2, ITGBL1, ENDOU, PCDHGB5, PYHIN1, LAIR1, CIDEA, LMOD2, AGR3, ALOX15B, TECRL, CHIT1, AOC3,
TH, KCNK7, SOWAHA, CYP8B1, ALDH3B1, TRIM50, LCN1, CCDC27, THTPA, UBQLN3, PCDHGA3, PCDHGA2, EFCAB3, ITGA8, FAM177B, CT55, HAMP, HTR1B, SLC7A4, IL17B, C18orf63, PSMA8, LYZL4, PENK, NPY2R,
ERVV-1, C5orf46, IL37, CHRDL2, CLCNKA, ROS1, CAPSL, LY6G6C, CIB4, KCNJ15, NR5A1, SLC36A3, FUT3, SLITRK1, APOD, PRAP1, GDPD3, PRRT4, HTATIP2, MIS12, S100G, SPTB, SCN10A, ZNF709, EIF2B1,
CA7, LAMP1, VGLL3, DAAM2, AP1M2, USP21, PARL, P2RX3, SHOX, CFAP54, ADGRG1, TMEM229B, IL21R, PRDM6, OR4D1, ZNF383, SOCS2, CHD4, PROM1, ACTR3B, DNASE1L1, NUDT8, APOBEC4, ADGRF3, THBD,
DPRX, ZMYND12, ADAM23, CHRND, CREB3, TBC1D7-LOC100130357, ZNF687, NFKBIZ, POMP, AFAP1, C3orf38, SGK3, TMOD1, PLCB4, ATP1A2, RAB3GAP2, POLE, ZNF630, ZBTB40, FBLIM1, UBXN8, NRG4, ARHGAP35, ARL4C, LAMA5,
MPZL1, PRDX3, CLDN7, MAP4K3, DHX36, MARS1, RUBCN, ORAI2, ATP6AP2, CDKN3

Decreased expression (105):
CSF1 DRC3 ANKRD65 ZEB1 CDK20 AGT CD68 AQP5 STAB1 MMP20 HLF SNX31 BOLL GYS2 ABCA10 ARSI SGCA FAM90A1 AIFM3 CCL2 IFITM10 FRMPD2 KYNU FADS6 PLET1
SLC38A8 GPR150 SLC2A7 DUSP9 CLUL1 PTH1R GBX2 HAP1 HPR COL19A1 SLC11A1 HSPB6 FLI1 SLC22A31 SLC4A10 SMPD2 CCNY GNL1 FRMD6 FLT3LG ATP8B4 XPC DENND1C CDH9 NIPSNAP3B
UNC119B GNA12 GMPR RAB6A HSDL1 GFOD2 PLEKHB1 TUNAR ST6GALNAC6 WRAP73 IFI6 DNAH10 CITED1 CFAP52 DNAAF3 KLHL22 USH1C ZNF749 CYP2A13 LIN37 PRADC1 TUBGCP3 C1orf122 CAND2 CTBP1
METTL5 CHPF PARVA GP6 TUBB2B SP140 CATSPERD OTX1 PARP10 CFAP126 NAA20 CTNNA3 LAMB2 AZU1 SAXO4 MCTP1 DCXR TMEM223 MANEAL OFD1 AARD SRSF12 HERC4 XDH XRCC5
AGAP9 COBL ESD PLGRKT EFCAB6
